Organism: Homo sapiens
Source: Harmonizome dataset CM4AI KOLF21J CRISPRi Gene Perturbation Atlas
Set type: gene perturbation
Association: gene-gene perturbation associations by differential expression of gene A following perturbation of gene B
Measurement: gene expression by RNA-seq

Increased expression (207):
ORM2 ROBO4 MYH3 ITK ACSM1 TMEM121 RSPH6A SMIM17 PCDHB9 ISL2 PRR35 PPEF2 OR2A14 MYH15 SLC30A2 CCNI2 CDH10 EXTL1 ELF4 TMT1B SERPINA10 CNGB1 IL17REL ITIH6 IL27
SLC46A2 COXFA4L3 MSANTD1 VWC2L SERINC4 LECT2 NPAT PGLS DDX54 HCRTR2 BSND PRDM16 MAS1 NCKAP1L KCNU1 HES2 TDO2 SERPINA11 RXFP2 GAD1 CELF3 B3GNT8 FBLN1 PTGER4 PAX5
ZNF556 PLAG1 GRXCR2 LACTBL1 AFMID ALDOB COL15A1 WNT8B OR51A7 SCG2 CHRND ELOVL3 TAF9B TMPRSS7 IFIT1B SPATA21 OR7D2 CLEC6A SAMD15 PNLIPRP2 TUBGCP3 H2BC4 CIMAP1D H3C3 MUCL3
SEPTIN12 CRACDL LORICRIN OTOF IL1R2 CCR8 ATP13A3 PLVAP SRPX2 SIX2 COX4I2 RASL10A CLEC12A ZNF503 VIT ZBTB16 FAM186A KLRF1 CYP3A4 OR2AT4 LDHAL6A IL31RA MAF NXPE2 PDILT
HSD17B13 CBX4 MAB21L3 POU2AF1 COX6A2 MUC16 P2RX1 SIAH3 RAB40AL CFAP47 NPBWR1 SLC11A1 RSPH10B2 AQP9 CXCR5 ZMIZ2 MAP3K19 RNASE11 GOLGA6A SLC52A1 F2RL2 KDM2B LRRC19 DCT CLEC1A
RBBP8NL ASXL3 SERPINB8 PCDHAC2 GPRC6A PLA2G5 RIIAD1 CTSE TMEM31 SAMD7 SAMD5 HK3 ZC3H11D C1QBP TPPP3 HTR1B MAGED4B SYNGR4 ITGAM PCDHGA11 DEFB134 CHAD AMIGO3 A1CF ADRA1B
TGM2 SDSL XCR1 PF4V1 SERPINC1 LPA KIF19 CHRM4 NLRP2 ANKRD30B HRG TRPM5 AMER2 ACSM5 PRSS57 KCNK9 MR1 PHOSPHO1 RARG RAD51AP2 GPR22 GOLGA8H PXT1 ATP6V0E2 FBXO34
UTF1 TXNDC9 KCNG3 IKZF2 CHRNA9 ASTN1 CHMP4B RNF4 FKBP14 SAXO2 KCNN2 TMEM182 CELSR2 NANOS1 RAP1GAP2 TMEM87B TRIR GPR160 ANKRD28 BLMH MYO5B MDK ZNF746 SARS1 RCBTB2
ABI3BP OPCML POLR1H CNN1 HECTD1 ARHGEF26 DNTTIP1

Decreased expression (77):
- ADGRF3 (adhesion G protein-coupled receptor F3)
- NCMAP (non-compact myelin associated protein)
- SLC9B1 (solute carrier family 9 member B1)
- RXFP1 (relaxin family peptide receptor 1)
- SAXO6 (stabilizer of axonemal microtubules 6)
- AAMDC (adipogenesis associated Mth938 domain containing)
- ATP1A3 (ATPase Na+/K+ transporting subunit alpha 3)
- CCDC86 (coiled-coil domain containing 86)
- NTMT1 (N-terminal Xaa-Pro-Lys N-methyltransferase 1)
- DBT (dihydrolipoamide branched chain transacylase E2)
- SGSH (N-sulfoglucosamine sulfohydrolase)
- PRODH (proline dehydrogenase 1)
- KSR2 (kinase suppressor of ras 2)
- COMMD2 (COMM domain containing 2)
- ARHGEF38 (Rho guanine nucleotide exchange factor 38)
- SF3A3 (splicing factor 3a subunit 3)
- SVEP1 (sushi, von Willebrand factor type A, EGF and pentraxin domain containing 1)
- NIPSNAP3B (nipsnap homolog 3B)
- ECEL1 (endothelin converting enzyme like 1)
- OR2AG2 (olfactory receptor family 2 subfamily AG member 2)
- SULT1A1 (sulfotransferase family 1A member 1)
- ZNF223 (zinc finger protein 223)
- NGFR (nerve growth factor receptor)
- RAB40C (RAB40C, member RAS oncogene family)
- OGDH (oxoglutarate dehydrogenase)
- ERVMER34-1 (endogenous retrovirus group MER34 member 1, envelope)
- PLAT (plasminogen activator, tissue type)
- FHIP2B (FHF complex subunit HOOK interacting protein 2B)
- CCDC22 (CCC complex scaffolding subunit CCDC22)
- RBCK1 (RANBP2-type and C3HC4-type zinc finger containing 1)
- POU6F1 (POU class 6 homeobox 1)
- NUP210 (nucleoporin 210)
- AMIGO2 (adhesion molecule with Ig like domain 2)
- SYCE2 (synaptonemal complex central element protein 2)
- RPIA (ribose 5-phosphate isomerase A)
- LRRC8A (leucine rich repeat containing 8 VRAC subunit A)
- TCF20 (transcription factor 20)
- TOPORS (TOP1 binding arginine/serine rich protein, E3 ubiquitin ligase)
- CSAG3 (CSAG family member 3)
- ENPP6 (ectonucleotide pyrophosphatase/phosphodiesterase 6)
- FPR2 (formyl peptide receptor 2)
- CD200R1 (CD200 receptor 1)
- CATSPER3 (cation channel sperm associated 3)
- NPIPB8 (nuclear pore complex interacting protein family member B8)
- GNGT2 (G protein subunit gamma transducin 2)
- MYZAP (myocardial zonula adherens protein)
- TMPPE (transmembrane protein with metallophosphoesterase domain)
- PRTN3 (proteinase 3)
- CCDC27 (coiled-coil domain containing 27)
- WDR93 (WD repeat domain 93)
- GALNS (galactosamine (N-acetyl)-6-sulfatase)
- BCO1 (beta-carotene oxygenase 1)
- NDUFAF3 (NADH:ubiquinone oxidoreductase complex assembly factor 3)
- ADAM20 (ADAM metallopeptidase domain 20)
- LRRC26 (leucine rich repeat containing 26)
- DNAJB13 (DnaJ heat shock protein family (Hsp40) member B13)
- DPPA3 (developmental pluripotency associated 3)
- WFDC8 (WAP four-disulfide core domain 8)
- PTGER1 (prostaglandin E receptor 1)
- CNTNAP4 (contactin associated protein family member 4)
- CASS4 (Cas scaffold protein family member 4)
- PLIN4 (perilipin 4)
- DCST2 (DC-STAMP domain containing 2)
- MUC1 (mucin 1, cell surface associated)
- RPGRIP1 (RPGR interacting protein 1)
- MCC (MCC regulator of Wnt signaling pathway)
- PPM1A (protein phosphatase, Mg2+/Mn2+ dependent 1A)
- STK17A (serine/threonine kinase 17a)
- ZDHHC13 (zDHHC palmitoyltransferase 13)
- CENPT (centromere protein T)
- SACK1A (scaffolding CK1 anchoring protein A)
- ANXA5 (annexin A5)
- CYP2C8 (cytochrome P450 family 2 subfamily C member 8)
- AIP (AHR interacting HSP90 co-chaperone)
- UCK1 (uridine-cytidine kinase 1)
- TMEM17 (transmembrane protein 17)
- ANKRD52 (ankyrin repeat domain 52)

Gene set: APOBEC3D
apolipoprotein B mRNA editing enzyme, catalytic polypeptide-like 3D. This gene is a member of the cytidine deaminase gene family. It is one of a group of related genes found in a cluster, thought to result from gene duplication, on chromosome 22. Members of the cluster encode proteins that are structurally and functionally related to the C to U RNA-editing cytidine deaminase APOBEC1 and inhibit retroviruses, such as HIV, by deaminating cytosine residues in nascent retroviral cDNA. [provided by RefSeq, Jul 2008] (NCBI Entrez Gene Database, 140564)
